Set: Doxifluridine-1230 mg/kg in CMC-Rat-Bone marrow-1d
Species: Rattus norvegicus
Database: Enrichr library DrugMatrix
Set type: genes differentially expressed in rat or human cells and tissues after a compound
Resource: https://ntp.niehs.nih.gov/drugmatrix/

Up-regulated or higher (285):
Ube2b, Lsp1, LOC100910973, Cd53, Snx2, Fech, Rhog, Cdc42, Mkrn1, Tsc22d1, Glcci1, Diaph1, Mpp1, Selenof, LOC498277, Ccng1, Sdf4, Sdcbp, Ppp3ca, Itgb2, Hmox1, Rgs19, Dnase1l3, Tes, Arl8b,
Col10a1, Mgmt, Copa, Skap2, Apoe, Kdelr2, Rnf130, Ets1, Msl1, Vsir, Lig4, Nnt, Dock8, Lgals3, Atosb, Bnip3l, Cd74, Fbxo11, Tgoln2, Septin1, Tyrobp, Myadm, Rbm39, Ccnt2, Tln1,
Mknk1, Ptpn6, Cert1, Sh2d3c, Adgre5, Rab27a, Atp6v1a, Son, Rere, Ctss, Sh3bgrl3, Ap1s2, Dusp7, Fnbp4, Aldh3a2, C1qa, Bcap31, Pnpla2, Grn, Dgat2, C5ar1, Kansl1l, Slc40a1, Bst1, Ttyh3,
Cdc25b, Xpo7, Pglyrp1, Ceacam1, Fabp4, Lbr, Ctsz, Arf4, Eif2s2, Npm1, Tram1, Rasa3, Cfl1, Zfp36l1, Fcgr1a, LOC366772, Wipf1, Smap2, Sod2, Ifngr1, Nudt4, Mob1a, G6pd, Cd63, Hopx,
Dennd5a, Marcks, Ccni, Mxd4, Ranbp9, Selenow, Fcgrt, Lyz2, Pnrc1, Hp, Psma4, Pip4k2a, Ankrd13c, Card19, Cbfb, Sash3, C1qc, Ostf1, Ifit1, Irf7, Septin5, Acta2, Dstn, Pttg1ip, RT1-Da,
Hck, Slc48a1, Coxfa4l3, Atp5pb, Anxa1, Myh9, Arap1, Fcna, Srsf11, Creg1, Tnfsf13, Uhrf2, Il16, Prdx1, Txnip, Mmp9, Ppp1r18, Dnase2b, Nedd4, Cd48, Rassf5, Ptprc, Gbe1, Cggbp1, Degs1,
Lamp2, Top1, Sypl1, Isca1, Zfp36, Slco2b1, Tpm4, Cxxc5, Lrg1, Arhgap45, Cma1, Cr1l, Alox5ap, Tmcc2, Map4k2, Rab6a, Fmnl3, Cpa3, Gpnmb, Lilrb4, Ldha, Nek7, Ctla2a, Plbd1, Fth1,
Smim14, Ppp2r1b, Rpl10, Bri3, Ptpn18, Vim, Il2rg, Sptbn1, Cstb, Arl5c, Stap1, C17h6orf62-ps1, Ucp2, RT1-DMb, Glmp, Fcmr, Ppp1cb, Tspan3, Vcam1, Prdx2, Rnasek, Dynll1, Gabarap, Evi2a, Tpt1,
Rab5if, Btbd1, Rpl6, Khk, Ybx3, Pilrb2l2, Cdc42ep3, Bpgm, LOC120101643, Notch2, Fmnl1, Arhgdib, Prg2, C1qb, Gadd45a, Cdr2, Nfe2, Msrb1, Rsad2, Pkn1, Sft2d1, Clec4a3, Gdi2, Lcp2, Gda,
Tagln, Rheb, Rac1, Pdia3, Dohh, Ldhal1, Mpnd, Akt1, Ankrd10, Irf1, Nek9, Ttn, Rtl8a, Rhoa, Stk10, Tprg1l, Lcp1, Fgf9, Vmp1, Ddx6, Srgn, Calm2, Npy, Osbpl9, Ctsf,
Hnrnpa1, Bcas2, Cs, Cdc50a, Lrrfip1, Ca2, Cpne3, Rnf10, Acp5, Alox15, Fgl2, Cd37, Cd44, Prpsap2, Sub1, Lcn2, Grk2, Anp32a, Pnrc2, Ccl6, Jchain, Fbxw11, Oas1k, Cd36, Fbxl5,
Ugp2, Tmem176a, Ptpn11, Cebpd, Gclm, Selenop, Fhl1, Atp6v1f, Pcbp1, Tagln2

Down-regulated or lower (315):
Trak2, Stmn1, Adora3, Cbx5, Tmpo, Rpl32, Nufip1, Lsm5, Tmem134, Cisd1, H2az2, Incenp, Zfp219, Guk1, Spc24, Hdac1, Sdf2l1, Coq7, Osgep, Cdkn2c, Prph, Cdk1, Cnot9, Anapc11, Rpl39,
Prps1, Zdhhc16, Puf60, Psmb3, Psmd13, Slc16a1, Ciapin1, Ubl4a, Akap17a, Pop7, Psmd2, Eif3g, Bap1, Asb6, Pacc1, Cenpt, Rnps1, Mthfd2, Tnni2, Gusb, Rps19, Phpt1, C1qbp, Abcb6, Rbm8a,
Pola2, Pmpca, Nme2, Kmt2b, Minpp1, Pts, Dnajc9, Raly, Snx3, Itpa, Copz1, Orc6, RGD1561181, Rbbp7, Dctpp1, Tmem256, Alad, Anapc15, Rps8, Xpo1, Polr1h, Eif3h, Popdc2, Mcpt1, Atg101,
Mcm5, Ankmy2, Psmc2, Ythdf1, Mki67, Ap2m1, Usp5, Churc1, Cops9, Btf3, Hmbs, Gclc, Sap18, Psme4, Tardbp, Snrnp27, Dnajc15, Supt16h, Gstp1, Lzts2, Rpl23, S100a9, Babam2, Rexo2, Rmnd5a,
Hddc2, Ndufa3, Zfand6, Cox14, Urod, Mtarc2, Gsta2, Pcna, Klc1, Smad5, Mrps12, Tcp1, Baz1b, Myl11, Ube2f, Ypel4, Tcf19, Ifrd2, Kifc1, Emg1, Samm50, Gypc, Ndufaf8, Kntc1, Rbm17,
Srsf3, Cops6, Ndufb7, Mrpl28, Psmc4, Saal1, Cib1, Cenpm, Mybl2, Sod1, Dazap1, H1f0, Vps4a, Fbxo9, Itm2c, Mmp14, Lyar, Jade1, Polr2i, Igfbp5, Ccna2, Mogs, Rps20, Haus4, Swi5,
Gata1, Glul, Abcb10, Fip1l1, Nap1l4, Sfpq, Cdh1, Glod5, Hmgb1, Cmss1, Nup210, Tfrc, Psmd5, Eif2s1, Rrm1, Nme1, Ncaph2, Cyb561a3, Akr1a1, Racgap1, Tmem222, Flna, Numa1, Nsun2, Phb2,
Dek, Tuba1b, Zmat2, Hypk, Nudt16l1, Rps10, Dapk1, Rpl21, Sae1, Bzw1, Gins1, Hk1, Nlgn2, Arl4a, Tubb5, Rfc1, Mrps5, Rgs12, Acta1, Atad2, Nup93, Ndufb11, Dut, Psmb4, Rack1,
Cops4, Mif, Polr2c, Ccdc22, Ndufb8, Casp2, Smarcc1, Hspa8, Pmvk, Sumo3, Fbxo7, Rfc3, Fn3k, Sf3b2, Fam174a, Ndufa5, Lsm8, Ncapd2, Ppa1, Tmed9, Cdca8, Capn15, Nxt1, Bloc1s2, Inhbe,
Ppie, Mrps33, RGD1564906, Hmgn1, Kif15, Msl2, Limd2, S100a4, Sars1, Banf1, Hbs1l, Sdhb, Ubqln4, Pum3, Macroh2a1, Tmem50a, Fcnb, Ckap5, Cln6, Ran, Rps6, Luc7l2, Arhgap21, Ctbp1, Vdac2,
Mcm4, Kel, Prc1, Haus7, Lig1, B3GNT1, Atp6v0b, Rps17, Dis3l, Cdc45, Srsf5, Lsm14a, Cyb5a, Pnp, Uqcc2, Mpst, Hdgfl2, Pecr, Anp32e, Mta2, Cdk11bl1, Carhsp1, Fbl, Mgat3, Asns,
Fancd2, Rps3a, Cdipt, Dnpep, Rpl12, Pgap6, Trnt1, Hrg, Kcnn4, Atp5mc3, Gars1, Immt, Brpf1, Ptpa, Actl6a, Pck2, Nap1l1, Fen1, Sert1, Urm1, Tubb4b, Mdc1, Nup107, Rps15, Col1a1,
Arid2, Ube2l6, Rbm10, Rpl10a, Chst10, Hnrnpm, LOC685548, Pycr2, Gmfg, Tomm22, Fam120a, Tmem14c, Ncbp1, Sms, Eef1b2
